Organism: Homo sapiens
Source: Enrichr library L1000 Kinase and GPCR Perturbations
Set type: genes differentially expressed after knockdown, knockout, mutation or overexpression of the named gene
Resource: https://clue.io/

Up-regulated or higher (300):
ACP1, ACTA2, ACTL7A, ACTL7B, ADAM7, ADAMTS3, ADAMTSL2, ADAT1, ADRA1A, ADRA2C, ADTRP, AIRIM, ANGPT2, ANKRD11, ANKRD53, APOC4, ARHGAP17, ARL6IP4, ARMC9, ASF1B, ATP1B4, ATP6V1F, BANP, BRINP2, BUB1B,
C2CD2, C3orf36, C5, CACNA1C, CAMK1G, CAMSAP1, CCDC57, CCDC70, CCDC85C, CCNJL, CDH22, CDT1, CEBPE, CELA2B, CEP135, CEP43, CFAP46, CHAT, CHRND, CINP, CLP1, CLXN, CMKLR2, CNOT4, CNTNAP1,
CRHR1, CRYBA4, CSNK2A1, CSNK2A2, CYP11B2, CYRIB, DAGLA, DBF4B, DCP2, DDX41, DENND3, DGKG, DHX15, DLAT, DNTTIP2, DPY19L1P1, DRD3, EIF5B, ENTPD7, EPX, ETAA1, ETV3, EXOSC1, EXOSC5, F2RL3,
FAM120C, FBXO11, FCAR, FGF12, FLJ11292, FLJ11710, FOLR1, FOXD3, FRAS1, FSCN2, FSTL4, GBX1, GGTLC2, GH2, GIT2, GMCL1, GNAI1, GNAL, GOLGA8G, GPC1, GPR157, GPR25, GRIK4, GRIN2C, GSC2,
GTPBP1, GTPBP4, H2BC12L, H4C13, HCN4, HDAC3, HIGD1B, HJURP, HLCS, HNRNPDL, HNRNPR, HOXD12, HSD17B1, HSPA9, HSPE1, IGSF9B, IL20RA, IQSEC3, ITGB1, JPH3, KANSL3, KCNH1, KCNQ2, KEAP1, KIAA0408,
KMT5A, KRT35, KRTAP1-3, KRTAP4-7, LAMA1, LAMB4, LIPA, LITAF, LLPH, LOC100131298, LOC100294145, LPAL2, LRP2BP, LRTM1, LY6G6E, MAGEA6, MAML3, MAP2K1, MAPK4, MAT2A, MATN3, MBD5, MCFD2, MED12, MEIS2,
METTL1, METTL25B, MIS18A, MLLT1, MMP3, MNT, MOCOS, MORF4L1, MPL, MR1, MRPS18C, MSI1, MTFR1, MUC7, NAA15, NACA, NDEL1, NDOR1, NDUFB8, NEU2, NFKB2, NOL10, NPY4R, NR2F6, NR5A1,
NRDE2, NRG2, NSL1, NTRK2, NUBPL, OCLM, OR1F2P, OR3A3, ORM1, OSBP2, P2RX2, PACS1, PCF11, PDCD6, PGLYRP1, PHC3, PIDD1, PLEKHB2, PMCHL1, PNISR, POLG, POLR2J4, POU2F1, PPIAL4A, PPP1CA,
PPP4R4, PRDM9, PRM2, PSORS1C1, PTCD3, PVRIG, PYY, QKI, QRICH1, RAP1GAP, RBFOX2, REPS1, RER1, RFC1, RFXAP, RGS7, RHBDL1, RIMS2, RNASET2, RPUSD2, RUNDC3A, S1PR5, SART3, SATB1, SBF1,
SEC24D, SEMA6A, SETD4, SETDB1, SFI1, SHH, SIK2, SLC1A6, SLIT3, SLITRK5, SMR3A, SNCAIP, SNHG20, SNRNP200, SNTB2, SNU13, SPACA1, SPAG11A, SPATA1, SRSF5, SSRP1, SUGP2, SUPT5H, SYK, SYT12,
TADA3, TAF1, TAF1A, TAF4, TBX6, TCL6, TCP1, TERT, TGFBR1, THAP9, TMCC2, TMED7, TMEM151B, TMEM186, TMEM209, TNFRSF10D, TOE1, TPT1P8, TRAK1, TRAPPC6A, TRIM14, TRIM52, TRPV4, TSHZ2, TSPYL2,
TUBGCP5, TYMS, UBC, UBE2D3, UNG, URB2, UTP6, WAC, WDR76, WFDC8, XRCC3, YIPF3, ZCCHC10, ZCWPW1, ZER1, ZNF207, ZNF225, ZNF250, ZNF277, ZNF3, ZNF41, ZNF512B, ZNF804A, ZSWIM1, ZZEF1

Down-regulated or lower (300):
PLCH1, TMOD3, NEK1, CD247, IL9, QTGAL, MANEA, SHARPIN, LRRC8E, LONRF3, NDUFB7, ZSCAN32, SEC14L4, ZFP36L2, MTMR3, RNF17, WRAP73, RSPH14, LOC400084, ACRV1, TXNDC9, LALBA, CEBPA, TACC1, SSX3,
ST20, ZNF205, CACNG4, RFX7, MRPL4, MYH11, EFHD2, CENPI, KBTBD11, RARA, NPPC, FBXO3, UXS1, STOML1, UIMC1, PLPP1, SCN7A, ACE2, TMEM144, PDCD1, RPS23, RUNX1, ZNF471, RFNG, SARDH,
TYRP1, PPIA, RPL32, EMC1, ENSA, LIMD1, DYNLL1, PIK3C3, DOP1B, RRH, RPS27, RPL7A, AQP6, ANTKMT, OGG1, GOLGA8H, GFER, SLC24A1, GSG1, TREH, TIMM22, PWP1, LRP8, NR0B1, DDX47,
STX12, PCCB, DALRD3, OPN3, RNF10, CSTF2, ATP2C1, RAP2B, MLYCD, SMAP1, LRCH3, GNB5, CYP2A7P1, ACTG1, CHI3L2, ZNF783, DSTNP2, MRPS16, CYB5R3, CLIP4, POLG2, ANXA2P1, DYNLT1, POLL, ASMTL,
BCL2L10, IL17RA, NRDC, VPS13D, H2AC16, NKX2-5, PSG7, IKZF3, RBMS2, HRH3, FAM168A, CDC27, DPY19L1, AAR2, GPRIN2, NDUFAF5, CYP7A1, ELAVL3, PDHX, AKR1B10, LAX1, DRICH1, NECAB3, ZNF8, PBX2,
YIF1B, EYA3, SNRPB2, RGS14, CENPO, DEPDC5, HOXA3, POU2F3, FAM66D, H4C5, TEX41, PAX9, KCNMB2, VBP1, TPST2, SLC35B1, ARHGEF10L, GRIK1, ASAP3, MYL12B, RPS6KA4, IFITM3, SLC6A6, EGF, MYO5A,
PCDHA2, PAOX, TMCO1, MEA1, MMD, CACNB3, ETS1, ARGLU1, EIF4E2, STAMBPL1, SYDE1, LRRC20, WNT8B, BLVRA, ABO, RHBG, TRGV5, HMGN2, TTC9, FOXE3, PCDH11X, PRKN, WRNIP1, CALCOCO2, ZBTB7C,
EAF2, LASP1, NKX6-1, CAPN11, PPARA, UQCR10, RPH3AL, XYLB, TNXB, HNF1A, PHF3, MYO7B, STK16, INPP5K, RBM42, CD93, TXNRD2, FBXW10B, EXD2, ALG12, TRPM3, PRMT2, ARHGAP10, CTDSP1, APOBEC1,
KCNJ10, RPS3A, CABP5, TTC38, IFT54, CCT8L2, ZNF35, STMN1, MAFB, EXTL3, HIPK3, CSN2, DGKQ, SAMD4A, KCNJ1, ASMT, KCNK13, NUBP2, EDN3, NOX3, ZFP36L1, SLC9A5, KRT83, LCN1, ERG28,
IL33R, S100A7, FGF6, H2BC13, TAAR3P, PRORP, RPL24, ADGRB1, ABI1, ZNF484, BIN1, CALR, NOVA1, FHL3, CYLC1, RASA2, CCDC144A, RPL41, PLEKHS1, RAI2, TM9SF2, PRODH2, IER3, DGCR6L, RAD51D,
CHN2, TRMT5, TMSB4Y, TECPR2, NYX, SLC35F2, GIMAP4, KLHL22, PTPN21, DDAH2, COQ3, ACOXL, BPGM, NAT10, HTR3B, AREG, RPS18, KIAA1549L, IL21, PRCP, SLC12A4, MLEC, MGST3, APOBEC3F, KIF18A,
TINAGL1, PDAP1, VSIG10, PRO2012, KIF3C, THPO, OSGIN2, LMX1B, AKAP4, MAPKAP1, COL8A1, HLA-DRB6, HS3ST1, SCAP, CLN5, DOCK6, RNF8, PLOD3, ZNF263, RXRB, GABRG3, KIAA0586, SLC22A7, CRYGC, CYTH3

Gene list: OPN5 knockdown 96h HA1E
